Organism: Mus musculus
Source: Enrichr library RNAseq Automatic GEO Signatures Mouse
Set type: genes differentially expressed between conditions of a GEO RNA-seq study

Up-regulated or higher (250):
Grp, 6820431F20Rik, Abca8a, Adamts20, Adgra2, Aebp1, Agt, Aldh1a3, Angpt4, Angptl1, Apod, Armcx4, Asphd2, Atp1b2, Avpr1a, Axl, B3gnt4, Bace1, Bcl2, Bmp2, Bmp6, C1s1, Cacng7, Ccl19-ps4, Ccn2,
Cd93, Cdh19, Cdh5, Ceacam2, Cgnl1, Chgb, Cldn5, Clstn3, Cnmd, Col28a1, Col3a1, Col6a1, Col6a2, Col8a1, Col8a2, Col9a1, Col9a2, Colec12, Crispld2, Ctso, Cxcl12, Cybrd1, Dact1, Dclk1, Ddx3y,
Dio3, Dlk1, Dlx1, Dlx4, Dock7, Dpp6, Dpysl3, Dspp, Duxbl1, Ece1, Efnb3, Eif2s3y, Eif4a-ps4, Eln, Emilin3, Enpep, Entpd1, Nbl1, Epha3, Errfi1, Esrrb, Etnk1, Fam135b, Fbln1, Fbln5,
Fbn1, Fgd5, Flrt1, Foxc2, Foxd2, Foxd3, Frem1, Frs2, Frzb, Fzd1, Fzd2, Gfra2, Gfra3, Gja4, Gja5, Glt8d2, Gm10254, Gm10557, Gm10600, GM20721, Gm21092, Gm21742, Gm21769, Gm38392, Gm4631,
Gm4724, Gm9027, Gpr39, Grem2, Gria1, Grik4, H3c2, Hapln1, Heyl, Hif3a, Hmgcs2, Hmgn3, Hoxd8, Igfbp3, Igfbp4, Igsf10, Il11ra1, Insr, Islr, Itga8, Jakmip2, Kcng1, Kcnn3, Kcns3, Kdm5d,
Klhl42, Krt18, Lag3, Lama2, Lamc3, Limch1, Lrrc32, Lsp1, Lypd1, Fez1, Mab21l1, Mab21l2, Mansc4, Matn4, Mcam, Mecom, Megf6, Mfap2, Mfap4, Mgat3, Mmp2, Mmrn2, Ms4a2, Mybpc1, Myh11,
Myh2, Mylk, Ncam1, Ndn, Neb, Nell1, Ngfr, Nid1, Nlgn3, Nos1, Notch1, Nrsn2, Ntn1, Ntrk3, Oaf, Olfml2a, Osr2, Pax9, Pcdh10, Pcdha12, Pcdha2, Pcdhga1, Pcdhga3, Pcsk5, Pde3a,
Pdgfra, Pdgfrb, Pdzrn3, Phf24, Phip, Piezo2, Plce1, Plin2, Plpp3, Ppp2r2b, Prnd, Pros1, Prrx2, Ptges, Rarb, Rarg, Rbms3, Rbpjl, Rdh10, Rgs5, Rnf144b, Rnf24, Rpl7a-ps11, Runx1t1, Rusc1,
Ryr1, S1pr3, Scara5, Scn7a, Sema3g, Serping1, Setbp1, Sfrp2, She, Shisal1, Shox2, Six4, Slc22a15, Slc52a3, Slc6a15, Slc9a2, Smoc1, Smoc2, Snai1, Sox11, Sox5, Sox7, Spock1, Sprn, Sst,
St6galnac5, Tacc2, Tbc1d4, Tead1, Tek, Tenm3, Tgfbi, Thsd1, Timp3, Tmem132c, Tox2, Tsc22d1, Ttn, Twist2, Uty, Vcan, Vcp-rs, Vipr2, Vit, Vwf, Wfikkn2, Zfp433, Zfp663, Zfp867, Zim1

Down-regulated or lower (250):
2300002M23Rik, Abca12, Ada, Adgrf4, Adgrg1, Ahcyl2, AI593442, AI854703, Alas2, Amtn, Aopep, Aox3, Aox4, Aqp3, Arl4c, Asns, Atf5, Atp5if1, Atp6v1f, Bbln, BC100530, Blnk, Bnipl, Btg3, Ca2,
Cadps2, Calml3, Cd101, Cdh22, Cdk1, Cdsn, Cebpzos, Cldn1, Clec12a, Clic3, Cnksr1, Col17a1, Col7a1, Cox5b, Cox8a, Crabp2, Crybg2, Csn3, Cst6, Cstb, Cstdc4, Ctnnd2, Cxcl14, Cyp2t4, Dbi,
Dct, Dmkn, Dnase2a, Dsc3, Dsg1a, Dsp, Eif1ad, Eif2s3x, Eif3k, Elfn1, En1, Endou, Etnk2, F13a1, Fabp5, Fam25a, Fat2, Fcho1, Fcrla, Fer1l5, Fgf5, Gabrg3, Gata1, Gdf6, Glb1l2,
Gm10076, Gm10132, GM10722, Gm12481, Gm13167, Gm20691, Gm26992, Gm45208, Gm5616, Gm6361, Gm8186, Gm9794, Golga7b, Gpr15lg, Gpx1, Gsto1, H2-T7, H2aj, H2bc13, H2bc4, Has3, Hba-a1, Hba-a2, Hbb-bs, Hp,
Hras, Hrh1, Hspa14, Hspb1, Ifi27l2a, Ighm, Iigp1, Inip, Irx1, Jup, Klk7, Krt13, Krt14, Krt17, Krt35, Krt4, Krt5, Krt7, Lad1, Lep, Lgals3, Lgals4, Lgals7, Lhx6, Limk2,
Llph, Ly6d, Ly6g6e, Lyg1, Lypd3, Mab21l3, Magea9, Map3k9, Mccc1, Mepe, Mif, Mims2, Mindy4, Mlx, Mrpl43, Mrpl54, Mrpl57, Mrps15, Mrps24, Mt3, Mt4, Mylk3, Ndufa7, Ndufs5, Nedd8,
Nenf, Niban3, Nkd1, Nop16, Notum, Npdc1, Odaph, Olfm1, Pbdc1, Pcx, Pdia2, Phyhip, Pin4, Pitx1, Pitx2, Pkp1, Pltp, Pnpo, Pou2af1, Ppl, Ppp1r13l, Ppp1r14b, Prc1, Prdx2, Psmb10,
Ptgr1, Rab25, Rad51c, Ranbp1, Rhcg, Rnd2, Rpl12, Rpl13a, Rpl15-ps3, Rpl30-ps9, Rpl35rt, Rpl36, Rpl36al, Rpl37, Rpl37a, Rpl39, Rpl41, Rps16, Rps27, Rps28, Rrm2, S100a10, S100a14, S100a4, S100a8,
S100a9, Sac3d1, Sbsn, Scand1, Selenbp1, Serpinb10, Sfn, Sfrp5, Sh3rf2, Siglecg, Slc25a38, Slc25a39, Slc39a10, Slirp, Sms-ps, Snrpd1, Xdh, Spink5, Stfa1, Stfa2, Stfa2l1, Stfa3, Svbp, Sytl1, Taf10,
Tafa1, Taldo1, Tcaf2, Th, Them5, Tma7, Tmem11, Tmsb10, Tmsb10b, Trappc2l, Trim29, Trp63, Trp73, Tubb3, Tubb6, Tulp2, Tyrobp, Uba52rt, Ube2c, Ucp2, Uqcrq, Vpreb3, Wnk4, Wnt4, Zfp750

Gene set: Next-Generation Facilitates Lhx6 Molar GSE156235 1
Study: GSE156235
